Gene set: STK38 knockdown 96h A549
Species: Homo sapiens
Database: Enrichr library L1000 Kinase and GPCR Perturbations
Set type: genes differentially expressed after knockdown, knockout, mutation or overexpression of the named gene
Resource: https://clue.io/

Up-regulated or higher (300):
FUBP1, FAM20B, RORB, FAM204A, AP4S1, PVT1, MAP2K5, LRPPRC, ABITRAM, TLX2, RNMT, GABPB1, LINC01587, PIK3R4, MGAT1, GPR25, STOML1, PDIA2, NPY2R, XCR1, GABARAPL3, ZNF79, RNF6, CNTNAP3B, MEGF8,
PDPK1, GRIA1, OPN1SW, DGCR5, HTR1E, TBC1D13, SOCS1, OXT, BPY2, UBC, PHF24, KPNA6, FKBP15, PSG3, ZNF3, CPLX2, PSG1, ABCA11P, RNPS1, TAS2R9, PSG6, TMEM242, BRD4, ZIM2, PEX6,
DIAPH2-AS1, ETV3, SLC29A3, CCL23, PLA2R1, FBXO22, BLZF1, CTDP1, PCDH11X, ACE, ERICH1, POLDIP3, GPR107, HAPLN2, SLC6A2, CMKLR1, HEXA-AS1, ABCC1, SP3P, KCNC1, PRDM2, CDK13, ARFGEF2, PLAGL2, GTF3C2,
KIF5A, SLC2A4, FOXL2, GCNT4, ZNF770, CDH8, WWP2, HTT, H2BC15, SUPT7L, GNAO1, DCTN5, RPL37, DHX16, LHX5, AANAT, GPX5, PHF3, MTNAP1, DNAJB12, PRPH2, UBE3A, DRD3, AGAP2, MAN2C1,
ARL8B, SNX13, HCG4B, LMBR1L, FRYL, VPS50, ADTRP, ARFGEF1, AKAP6, TRMT1, LOC100131825, NPBWR2, SLC61A1, SMARCA5, RGS6, NSD3, MTMR10, PLXNA2, INTS15, FGF23, BRF2, FASLG, FLJ13224, ZNF391, NDUFAF7,
GFRA2, GREB1L, SPATA2, TOM1L2, P2RX2, TNFSF9, TRIP11, HSPA12A, NEUROD4, RPL7A, TMEM144, EXOG, ZNF343, ZNF280A, MIEF1, PSG11, PHKG2, SLC49A3, PLD1, DOCK5, KIAA0509, TMPRSS15, RASGRF1, NEUROG3, AFF2,
CRHR1, PRSS12, TMEM222, DELEC1, HOXA2, KRT81, CHST3, PTPRU, GRIK4, MAU2, MLL4, CPNE6, CCDC177, CDK5R2, RANBP17, KIAA0408, CDK12, DENND4B, DRD4, RFPL1S, CAMK2A, MAPK11, ZKSCAN3, ULBP1, GRM7,
TP63, HERC2, MIF, SLC34A1, IFNA21, GPATCH3, DIAPH2, CDC42EP2, ZNF557, NXPE3, NTN3, GGA3, ATP2B3, ARL4D, PSG9, INPP5K, QSER1, DRICH1, MROH9, MMRN2, NOL8, IL10, DCAF4, AGFG1, MAT2A,
BSN, DPY19L1P1, TBC1D22A, KLHL18, PAX8, SIGLEC8, SCIN, KRT37, CCDC82, REXO4, RHEB, GOSR2, UBE2D2, ANKS1B, LINC00474, PP14571, FOXD2, GRIN2B, KATNIP, ZNF222, KDSR, SLIT3, KCNC2, CDH20, FKRP,
DUSP21, ADCY9, ZDHHC3, SPR, TMEM59L, MYCN, MC5R, CNKSR2, GDPD2, GAPDH, ATP6V0A2, CEP104, LYPLA2, ZNF484, ESS2, RNF40, C2CD2L, SNRPC, NMBR, RPLP1, GAB1, SLC35F5, SYF2, CTDSPL, PRKAG2,
DOP1A, PSG7, FLAD1, FXYD7, NPVF, FOXN1, TCP10L3, SLC18A3, LIM2, MMP26, CAMK1G, BRAP, PDZD7, SMAD6, TCP11L1, SNAP91, DDX49, ENOX2, SLC35A1, PIP5K1B, TMC7, VSIG10, WNT10B, PKDREJ, KCNMB3,
ZCCHC8, PSG2, TGOLN2, ERCC4, ADCY8, MAPRE2, SMNDC1, MCPH1, ASIP, EEA1, TOP3B, RABEP2, NPFF, BAIAP2, ROS1, ELAVL2, CNTLN, RPS15, WNT2B, SNIP1, POFUT2, ACTR1A, ELF4, CHRNB4, DNAJC15

Down-regulated or lower (300):
GIPR, THAP3, HUWE1, PHF7, SLC26A1, NGB, TULP1, RASGRP2, DAB1, DMC1, CCDC28B, SLC8A1, HMG20B, MPIG6B, RGS14, ABCB11, EPOR, NSD1, CCDC134, CSNK1G1, ZNF16, SNX29, HDAC6, TIMELESS, PDX1,
FOXP3, H4C13, PRY, CRCP, SLC17A2, KCNA10, CCDC30, AMZ2, CABP2, LOC100130741, ADGRE3, MYBPC3, CETN3, TRAPPC9, KLK14, MAFK, NCAPH, NAA38, RBBP9, PARP1, ADAMTS20, AURKC, BOK, PRKAR2A, PFKL,
KDM4D, ZKSCAN7, HTR3B, ACRV1, COTL1, SLCO5A1, KAZALD1, CNOT9, REPS1, KCNJ14, TADA3, RDH8, RPS4X, ERAL1, FAM30A, TXNRD3, PPARA, SPTBN2, WDR59, FAM182B, ACKR2, RPS6, E2F1, DDO, CEP131,
MAP2K2, TCP10L, ZNF639, PKMYT1, DLX6, ABCC8, ABCC9, OVOL1, PCNX1, CHRD, LILRA3, ONECUT1, KPLCE, CLUL1, LOC100130331, LOC79999, FZR1, LPAL2, OR12D2, LYZL6, LOC80054, PPP1R26, NPAS3, H2AP, SGF29,
CNGB3, CACNA1B, COL19A1, MED16, GRTP1, XRCC3, CCDC87, VAX2, THAP11, TUBB7P, FAM66D, G6PC2, PSME2, PHAF1, N4BP2L1, PBRM1, MADCAM1, CDC14A, MKRN7P, SLITRK2, EEF1G, KRT3, ATXN2L, COL4A3, RPS29,
CACNG5, LOC100131532, CLOCK, MORN1, PRICKLE3, OR10C1, DBP, RAD54L, ZNF821, RAD51B, NR2E3, PRDM11, RAB40C, MOSPD3, SEMA3D, EVI5, ELL, TES, NCR1, PCDHA5, TFDP3, STK11, PPP1R2C, RNF208, IL17RC,
PRAMEF12, F2RL3, DNAJC4, NPPA, CA5A, CRHR2, YJU2, PAPPA2, HNF4A, C1orf35, YBX2, MTMR3, TNK1, N4BP2L2-IT2, CCNB1, CPS1-IT1, ANP32CP, PARD6A, PHLDB1, FAM76A, DSCC1, GBX2, PRKD1, QTGAL, ADAM18,
ACADS, MRGBP, RASA3, PLPPR2, LRRC40, DRC4, IL5RA, HS3ST3B1, NIN, XYLB, CCDC86, SPATA1, OXCT2, KLK13, GPR45, BAIAP3, CRYBB2P1, ATP5F1D, BMP3, HSD17B10, OR5I1, ACTL7B, EFR3B, ACTG1, ZC3H7B,
PLA2G3, UGDH, MMP17, FUT5, PDE11A, GJA1, GUCA1B, RUNX2, CEACAM3, SNTB2, LY9, RPLP0, HYMAI, BICDL1, PKNOX2, PCBD1, MGAT5, MYH15, LMX1B, PTPRJ, GRIK3, FRS3, NUP188, LMTK2, TCF20,
INCENP, NFKB2, DHRS12, PDLIM7, KIF25, AMELY, ST20, TLE6, KIR3DX1, BAZ1B, TFR2, LILRA1, NR6A1, TNK2, HTR4, IGLV6-57, SFI1, OR10H1, RAD51, RAD17, RBP3, GCGR, RDH5, STUB1, PGM5,
NOP14-AS1, BCL2, TNRC6B, EEF1A1, TSR3, DCAF1, RPS13, AGFG2, PLD2, CIITA, PRAMEF10, CYP3A43, RTEL1, AKT1, KCNK7, AKAP4, TUB, FANCA, GPR135, PIWIL2, ACKR5, BUB1, TEDAR, RAB30, WRAP53,
EDA2R, GUCY1B2, CRYGC, TIMM9, CHAF1A, PF4V1, BRF1, FEN1, L2HGDH, BMP15, LIMK1, CCDC9, KIF25-AS1, ABHD8, MTMR8, RFC2, PSMD11, TBL2, MCM3AP, LILRA5, FAM182A, RNF126, CDKL2, TPSD1, PRDM16
